# Pyridoxine (hydrochloride)_LOX-IMVI

Organism: Homo sapiens
Source: Harmonizome dataset Tahoe Therapeutics Tahoe 100M Perturbation Atlas
Set type: drug perturbation
Association: gene-drug perturbation associations by differential expression of gene following drug perturbation
Measurement: gene expression by RNA-seq

Pyridoxine (hydrochloride) perturbation in LOX-IMVI cell line (Tahoe Therapeutics)

Increased expression (100):
INTS6, FLNA, NAV1, PDE4D, RAD51B, HIVEP2, IMMP2L, PRELID2, MYH9, EEF1A1, ZSWIM6, MSN, MCL1, SRRM2, NALF1, ATXN1, PLEC, AEBP2, SPTAN1, PITPNC1, EEF2, GBE1, NEDD4L, ADAM32, NFAT5,
SLC38A2, RPL37A, EIF5, APLP2, NABP1, MBD5, ARIH1, PPFIBP1, ZFYVE28, LRRC23, LINGO2, VMP1, ANO6, NLGN1, RPL31, FLNB, MYO9A, DPYD, RCC1, HMGA2, SYNE2, MICAL2, ZBTB20, SPTBN1, ENO2,
METTL15, ENO1, PRKCA, HSPA8, TLN1, RPS17, PDE10A, EXOC4, SIPA1L1, PRH1, KLHL29, TEX14, DCBLD2, TRAPPC9, WNT2B, CMIP, DOCK5, DISC1, MAP4K4, DNAJA1, KDM4C, SMYD3, EIF4G3, ROBO2, IGFBP3,
CSNK1A1, SETX, LRBA, RPS29, STAU2, RPS25, UTRN, RPL21, GFPT2, HERC4, GOLGB1, ITGA3, EGFR, ASPH, WWOX, CDKAL1, RPS10, KDM3B, EFNB2, DOCK1, TIAM2, RCOR1, RIMS2, LAMC1, BCAS3

Decreased expression (100):
VIM, AKAP12, GAPDH, LSAMP, DTNA, MMP12, EXT1, PABPC1, PHACTR1, ELL2, NAP1L1, TPT1, YBX3, ANXA2, RPS6, HSP90AB1, TMSB10, RAD21, LDHA, PGK1, ERRFI1, KDM3A, UGCG, CAVIN1, CD109,
ADAMTS6, CALM1, LIMS1, RUNX1, P4HA1, GPC6, HAS2, CFAP251, WSB1, HSP90B1, MAPKAP1, NAMPT, IGF2BP2, KLF6, RPLP0, ERO1A, SEPTIN7, C2CD2, NUP58, ENKUR, KPNB1, PRKG1, CDK17, IFI16, SRGAP1,
CXCL8, PLEKHA5, PTK2, RTN4, RPL12, PLOD2, LMAN1, ETS1, CNOT2, CSTB, WDR45B, FTL, ITGB1, LIMA1, EPB41L2, SPAG9, TPM4, UBR5, BTG1, MAP3K20, DSCAM, RPL26, PSMD14, ARHGAP18, ADAM9,
PTMA, ACTR2, CDH13, VEZT, GNAS, TAF1D, CDK6, RBM39, HSPA5, MARCHF6, EIF4A1, SSR3, RLF, JMJD1C, PNRC1, ARPC2, RPS24, APBB2, HMGA1, USP3, RBMS1, YES1, YWHAZ, AKT3, MAP4
